# CP-673451

Organism: Homo sapiens
Source: Harmonizome dataset DeepCoverMOA Drug Mechanisms of Action
Set type: drug perturbation
Association: gene-small molecule associations by differential expression of gene following small molecule perturbation
Measurement: protein expression by mass spectrometry

High expression (99):
- SSPOP (SCO-spondin, pseudogene)
- CYP1A1 (cytochrome P450 family 1 subfamily A member 1)
- EEF2KMT (eukaryotic elongation factor 2 lysine methyltransferase)
- PER2 (period circadian regulator 2)
- TBX3 (T-box transcription factor 3)
- NR3C1 (nuclear receptor subfamily 3 group C member 1)
- NR4A2 (nuclear receptor subfamily 4 group A member 2)
- AREG (amphiregulin)
- KAT6B (lysine acetyltransferase 6B)
- SBSN (suprabasin)
- CPEB3 (cytoplasmic polyadenylation element binding protein 3)
- CMIP (c-Maf inducing protein)
- TNKS2 (tankyrase 2)
- JUND (JunD proto-oncogene, AP-1 transcription factor subunit)
- ORC1 (origin recognition complex subunit 1)
- NHS (NHS actin remodeling regulator)
- PIP (prolactin induced protein)
- HPD (4-hydroxyphenylpyruvate dioxygenase)
- FBXL6 (F-box and leucine rich repeat protein 6)
- SEZ6L2 (seizure related 6 homolog like 2)
- SMAD2 (SMAD family member 2)
- STAB1 (stabilin 1)
- WIPI1 (WD repeat domain, phosphoinositide interacting 1)
- TMEM131L (transmembrane 131 like)
- RREB1 (ras responsive element binding protein 1)
- GATA2 (GATA binding protein 2)
- ABCA12 (ATP binding cassette subfamily A member 12)
- NR4A1 (nuclear receptor subfamily 4 group A member 1)
- DUSP4 (dual specificity phosphatase 4)
- NIPA1 (NIPA magnesium transporter 1)
- PTPRD (protein tyrosine phosphatase receptor type D)
- PTPRU (protein tyrosine phosphatase receptor type U)
- TNFAIP1 (TNF alpha induced protein 1)
- B2M (beta-2-microglobulin)
- PDLIM3 (PDZ and LIM domain 3)
- SETD6 (SET domain containing 6, protein lysine methyltransferase)
- FOXC1 (forkhead box C1)
- KLHL22 (kelch like family member 22)
- TENT5A (terminal nucleotidyltransferase 5A)
- SYTL2 (synaptotagmin like 2)
- SUGCT (succinyl-CoA:glutarate-CoA transferase)
- CTSV (cathepsin V)
- ASIC1 (acid sensing ion channel subunit 1)
- CYP24A1 (cytochrome P450 family 24 subfamily A member 1)
- LRP4 (LDL receptor related protein 4)
- PCLAF (PCNA clamp associated factor)
- CDK6 (cyclin dependent kinase 6)
- DEDD2 (death effector domain containing 2)
- NTAQ1 (N-terminal glutamine amidase 1)
- PTOV1 (PTOV1 extended AT-hook containing adaptor protein)
- PSPH (phosphoserine phosphatase)
- ADAM21 (ADAM metallopeptidase domain 21)
- SELENOW (selenoprotein W)
- NRBP2 (nuclear receptor binding protein 2)
- PRODH (proline dehydrogenase 1)
- C9orf40 (chromosome 9 open reading frame 40)
- RPGR (retinitis pigmentosa GTPase regulator)
- NECTIN3 (nectin cell adhesion molecule 3)
- PTPRF (protein tyrosine phosphatase receptor type F)
- NDOR1 (NADPH dependent diflavin oxidoreductase 1)
- YBEY (ybeY metalloendoribonuclease)
- BRCC3 (BRCA1/BRCA2-containing complex subunit 3)
- MARK4 (microtubule affinity regulating kinase 4)
- GRTP1 (growth hormone regulated TBC protein 1)
- XTBD1 (XRN2 binding domain containing 1)
- NMU (neuromedin U)
- SEMA3C (semaphorin 3C)
- DALRD3 (DALR anticodon binding domain containing 3)
- PPP1R15A (protein phosphatase 1 regulatory subunit 15A)
- SHC4 (SHC adaptor protein 4)
- RWDD2B (RWD domain containing 2B)
- ERVMER34-1 (endogenous retrovirus group MER34 member 1, envelope)
- TESC (tescalcin)
- MTMR8 (myotubularin related protein 8)
- JOSD1 (Josephin domain containing 1)
- PRKACA (protein kinase cAMP-activated catalytic subunit alpha)
- FBXL8 (F-box and leucine rich repeat protein 8)
- MIMS2 (mitochondrial inner membrane structural 2)
- THAP3 (THAP domain containing 3)
- IDUA (alpha-L-iduronidase)
- CBX5 (chromobox 5)
- CRLF1 (cytokine receptor like factor 1)
- POF1B (POF1B actin binding protein)
- FGFR2 (fibroblast growth factor receptor 2)
- PMS1 (PMS1 homolog 1, mismatch repair system component)
- SF3B5 (splicing factor 3b subunit 5)
- NUDT6 (nudix hydrolase 6)
- ASF1B (anti-silencing function 1B histone chaperone)
- ICOSLG (inducible T cell costimulator ligand)
- CNTLN (centlein)
- IL17RB (interleukin 17 receptor B)
- CLCN2 (chloride voltage-gated channel 2)
- BRIP1 (BRCA1 interacting DNA helicase 1)
- PARVB (parvin beta)
- CBY1 (chibby 1, beta catenin antagonist)
- ARHGAP22 (Rho GTPase activating protein 22)
- POLD2 (DNA polymerase delta 2, accessory subunit)
- OTUD5 (OTU deubiquitinase 5)
- DHRS13 (dehydrogenase/reductase 13)

Low expression (99):
- LIFR (LIF receptor subunit alpha)
- JAG1 (jagged canonical Notch ligand 1)
- MGRN1 (mahogunin ring finger 1)
- ANTXR2 (ANTXR cell adhesion molecule 2)
- WNT16 (Wnt family member 16)
- TACSTD2 (tumor associated calcium signal transducer 2)
- TINAGL1 (tubulointerstitial nephritis antigen like 1)
- DUSP5 (dual specificity phosphatase 5)
- KCNN4 (potassium calcium-activated channel subfamily N member 4)
- IGFBP6 (insulin like growth factor binding protein 6)
- ALDH1A1 (aldehyde dehydrogenase 1 family member A1)
- ADGRF1 (adhesion G protein-coupled receptor F1)
- SBNO2 (strawberry notch homolog 2)
- TRIM23 (tripartite motif containing 23)
- BCAR3 (BCAR3 adaptor protein, NSP family member)
- ZNF22 (zinc finger protein 22)
- TSPAN5 (tetraspanin 5)
- NAV3 (neuron navigator 3)
- EGR1 (early growth response 1)
- CRTC2 (CREB regulated transcription coactivator 2)
- BBS9 (Bardet-Biedl syndrome 9)
- FOSL1 (FOS like 1, AP-1 transcription factor subunit)
- SOX4 (SRY-box transcription factor 4)
- SPRY4 (sprouty RTK signaling antagonist 4)
- SELENBP1 (selenium binding protein 1)
- CAVIN2 (caveolae associated protein 2)
- MAFF (MAF bZIP transcription factor F)
- SYT1 (synaptotagmin 1)
- GEM (GTP binding protein overexpressed in skeletal muscle)
- CTHRC1 (collagen triple helix repeat containing 1)
- SERPINE1 (serpin family E member 1)
- TRIB1 (tribbles pseudokinase 1)
- TIAM1 (TIAM Rac1 associated GEF 1)
- TRNP1 (TMF1 regulated nuclear protein 1)
- PDCD4 (programmed cell death 4)
- KLK6 (kallikrein related peptidase 6)
- TPM4 (tropomyosin 4)
- DUSP6 (dual specificity phosphatase 6)
- JUNB (JunB proto-oncogene, AP-1 transcription factor subunit)
- VSIR (V-set immunoregulatory receptor)
- PRR3 (proline rich 3)
- ALDH1L2 (aldehyde dehydrogenase 1 family member L2)
- SCNN1A (sodium channel epithelial 1 subunit alpha)
- ALDOB (aldolase, fructose-bisphosphate B)
- CBX6 (chromobox 6)
- MRPL51 (mitochondrial ribosomal protein L51)
- H1-0 (H1.0 linker histone)
- CORO2B (coronin 2B)
- ELF3 (E74 like ETS transcription factor 3)
- WWC3 (WWC family member 3)
- SLC2A3 (solute carrier family 2 member 3)
- TPBG (trophoblast glycoprotein)
- ABCC3 (ATP binding cassette subfamily C member 3)
- TCP11L1 (t-complex 11 like 1)
- PAH (phenylalanine hydroxylase)
- BCL2L1 (BCL2 like 1)
- CDC42EP2 (CDC42 effector protein 2)
- CA3 (carbonic anhydrase 3)
- STAG1 (STAG1 cohesin complex component)
- NAV2 (neuron navigator 2)
- HEXIM1 (HEXIM P-TEFb complex subunit 1)
- UNC5B (unc-5 netrin receptor B)
- WWC1 (WW and C2 domain containing 1)
- GSTA1 (glutathione S-transferase alpha 1)
- LAMC2 (laminin subunit gamma 2)
- UPP1 (uridine phosphorylase 1)
- ZNF761 (zinc finger protein 761)
- COL13A1 (collagen type XIII alpha 1 chain)
- AKR1C2 (aldo-keto reductase family 1 member C2)
- ZC3H12A (zinc finger CCCH-type containing 12A)
- MYO10 (myosin X)
- SEMA7A (semaphorin 7A (JohnMiltonHagen blood group))
- TIMP2 (TIMP metallopeptidase inhibitor 2)
- GJB3 (gap junction protein beta 3)
- ALDH1L1 (aldehyde dehydrogenase 1 family member L1)
- TRIML2 (tripartite motif family like 2)
- TMEM185B (transmembrane protein 185B)
- SERPINB8 (serpin family B member 8)
- LAMB3 (laminin subunit beta 3)
- ZNF484 (zinc finger protein 484)
- ADAM19 (ADAM metallopeptidase domain 19)
- ZNF282 (zinc finger protein 282)
- TNS4 (tensin 4)
- LDLR (low density lipoprotein receptor)
- LRRFIP1 (LRR binding FLII interacting protein 1)
- AMOTL2 (angiomotin like 2)
- PDP2 (pyruvate dehydrogenase phosphatase catalytic subunit 2)
- ETS1 (ETS proto-oncogene 1, transcription factor)
- ANKRD22 (ankyrin repeat domain 22)
- CBR1 (carbonyl reductase 1)
- HBA1 (hemoglobin subunit alpha 1)
- TCF7L2 (transcription factor 7 like 2)
- NPHP3 (nephrocystin 3)
- DPYD (dihydropyrimidine dehydrogenase)
- LGALS3 (galectin 3)
- EEIG1 (estrogen-induced osteoclastogenesis regulator 1)
- ALDH8A1 (aldehyde dehydrogenase 8 family member A1)
- NDRG1 (N-myc downstream regulated 1)
- BHMT (betaine--homocysteine S-methyltransferase)

Link: https://pubchem.ncbi.nlm.nih.gov/compound/10158940
